Organism: Homo sapiens
Source: Enrichr library RummaGEO DrugPerturbations 2025
Set type: genes differentially expressed after treatment with a drug or compound
Resource: https://rummageo.com/

Up-regulated or higher (45):
- AGAP3 (ArfGAP with GTPase domain, ankyrin repeat and PH domain 3)
- ARFGAP1 (ARF GTPase activating protein 1)
- ARL6IP4 (ARF like GTPase 6 interacting protein 4)
- ASCL2 (achaete-scute family bHLH transcription factor 2)
- ATP5MC2 (ATP synthase membrane subunit c locus 2)
- CCR1 (C-C motif chemokine receptor 1)
- CDK4 (cyclin dependent kinase 4)
- CLPSL2 (colipase like 2)
- CNPY2 (canopy FGF signaling regulator 2)
- COMMD3-BMI1 (COMMD3-BMI1 readthrough)
- CORO7-PAM16 (CORO7-PAM16 readthrough)
- CRACR2A (calcium release activated channel regulator 2A)
- CRIPTO (cripto, EGF-CFC family member)
- CST7 (cystatin F)
- DACH1 (dachshund family transcription factor 1)
- DUSP2 (dual specificity phosphatase 2)
- HAUS5 (HAUS augmin like complex subunit 5)
- HSPBAP1 (HSPB1 associated protein 1)
- LOXL3 (lysyl oxidase like 3)
- LSM14B (LSM family member 14B)
- LTF (lactotransferrin)
- MX2 (MX dynamin like GTPase 2)
- MYBPC3 (myosin binding protein C3)
- MYL6B (myosin light chain 6B)
- NELFCD (negative elongation factor complex member C/D)
- NFE2 (nuclear factor, erythroid 2)
- PCBD1 (pterin-4 alpha-carbinolamine dehydratase 1)
- PCDHB8 (protocadherin beta 8)
- PFDN4 (prefoldin subunit 4)
- PFDN5 (prefoldin subunit 5)
- PLCG2 (phospholipase C gamma 2)
- PRKAG3 (protein kinase AMP-activated non-catalytic subunit gamma 3)
- PRR19 (proline rich 19)
- RAB3IL1 (RAB3A interacting protein like 1)
- RALY (RALY heterogeneous nuclear ribonucleoprotein)
- RBAK-RBAKDN (RBAK-RBAKDN readthrough)
- RIMBP2 (RIMS binding protein 2)
- RPS17 (ribosomal protein S17)
- SFSWAP (splicing factor SWAP)
- SNAI1 (snail family transcriptional repressor 1)
- TGIF2 (TGFB induced factor homeobox 2)
- UBE2S (ubiquitin conjugating enzyme E2 S)
- UQCRHL (ubiquinol-cytochrome c reductase hinge protein like)
- WIF1 (Wnt inhibitory factor 1)
- ZNF251 (zinc finger protein 251)

Down-regulated or lower (95):
ACTR2, AGRN, ALDOB, ANXA5, AP2A2, ARID5B, BROX, C8orf48, CCDC85A, CD58, CD59, CEBPZOS, CFAP300, CLDN10, CLDN34, CMPK1, CNMD, CNNM1, CNTN3, CTSE, DIPK2A, EDIL3, EHD2, ETFDH, FCRL6,
FEZ2, FFAR4, FPGT, GLRB, GNG12, GSKIP, HLA-G, IFNAR1, IFNGR1, INA, JAK2, KLF3, KLF9, KRT7, LAMA4, LAPTM4A, LEFTY2, LMO7, LRAT, MBNL1, NBR1, NEFL, NHSL3, NMT2, NR3C2,
NRAS, NUPR2, OLFM4, PCDHGB5, PITPNM3, PPP3CA, PURA, RAB10, RAB1A, RAB3GAP1, REG4, RNF141, RPE65, RSBN1, RSPH3, RTN4, SCAMP1, SEC24A, SERPINB11, SERPINB7, SERTAD2, SHOC2, SIAE, SLC35A1, SLC35F3,
SLC60A1, SPG11, STC1, STRN, SYCP2, SYT9, TBXAS1, TMBIM4, TMEM170A, TNFRSF11A, TSPAN3, TUB, VAMP3, VSTM5, WDR44, ZIM3, ZMYM6, ZNF132, ZNF229, ZNF304

Gene set: GSE143782 7 V 4 CALCITRIOL HUMAN
Study: GSE143782
